Organism: Homo sapiens
Source: Harmonizome dataset Tahoe Therapeutics Tahoe 100M Perturbation Atlas
Set type: drug perturbation
Association: gene-drug perturbation associations by differential expression of gene following drug perturbation
Measurement: gene expression by RNA-seq

Increased expression (100):
- EGFR (epidermal growth factor receptor)
- FAM13A (family with sequence similarity 13 member A)
- SPAG9 (sperm associated antigen 9)
- TMEM165 (transmembrane protein 165)
- FHIP1A (FHF complex subunit HOOK interacting protein 1A)
- RICTOR (RPTOR independent companion of MTOR complex 2)
- NGLY1 (N-glycanase 1)
- RBPJ (recombination signal binding protein for immunoglobulin kappa J region)
- NDRG1 (N-myc downstream regulated 1)
- KMT2E (lysine methyltransferase 2E (inactive))
- SEC31A (SEC31 homolog A, COPII component)
- RNF145 (ring finger protein 145)
- RAB7A (RAB7A, member RAS oncogene family)
- ARRDC3 (arrestin domain containing 3)
- SEPTIN2 (septin 2)
- ATP13A3 (ATPase 13A3)
- UBA6 (ubiquitin like modifier activating enzyme 6)
- PHLDA1 (pleckstrin homology like domain family A member 1)
- NR4A2 (nuclear receptor subfamily 4 group A member 2)
- RNMT (RNA guanine-7 methyltransferase)
- ANXA5 (annexin A5)
- GSK3B (glycogen synthase kinase 3 beta)
- RPL5 (ribosomal protein L5)
- RAP1B (RAP1B, member of RAS oncogene family)
- TOP1 (DNA topoisomerase I)
- ANXA2 (annexin A2)
- SRP54 (signal recognition particle 54)
- UVRAG (UV radiation resistance associated)
- P4HA1 (prolyl 4-hydroxylase subunit alpha 1)
- KCMF1 (potassium channel modulatory factor 1)
- RUNX1 (RUNX family transcription factor 1)
- RNASEH2A (ribonuclease H2 subunit A)
- BIRC6 (baculoviral IAP repeat containing 6)
- HILPDA (hypoxia inducible lipid droplet associated)
- ARID2 (AT-rich interaction domain 2)
- NAMPT (nicotinamide phosphoribosyltransferase)
- SLC25A37 (solute carrier family 25 member 37)
- WASF2 (WASP family member 2)
- ROBO1 (roundabout guidance receptor 1)
- RPS3 (ribosomal protein S3)
- MXI1 (MAX interactor 1, dimerization protein)
- RPS6KA3 (ribosomal protein S6 kinase A3)
- SLMAP (sarcolemma associated protein)
- ADAM17 (ADAM metallopeptidase domain 17)
- SETD5 (SET domain containing 5)
- RAB6A (RAB6A, member RAS oncogene family)
- CSNK1A1 (casein kinase 1 alpha 1)
- PDE8A (phosphodiesterase 8A)
- SMURF1 (SMAD specific E3 ubiquitin protein ligase 1)
- BACE2 (beta-secretase 2)
- HELZ (helicase with zinc finger)
- RNF19A (ring finger protein 19A, RBR E3 ubiquitin protein ligase)
- PTPN12 (protein tyrosine phosphatase non-receptor type 12)
- TPD52 (tumor protein D52)
- UBE2D3 (ubiquitin conjugating enzyme E2 D3)
- NFAT5 (nuclear factor of activated T cells 5)
- CAMTA1 (calmodulin binding transcription activator 1)
- POFUT4 (protein O-fucosyltransferase 4)
- RABGEF1 (RAB guanine nucleotide exchange factor 1)
- OFD1 (OFD1 centriole and centriolar satellite protein)
- KDM2A (lysine demethylase 2A)
- ARL6IP1 (ARL6 interacting reticulophagy regulator 1)
- ERRFI1 (ERBB receptor feedback inhibitor 1)
- CYLD (CYLD lysine 63 deubiquitinase)
- LRCH3 (leucine rich repeats and calponin homology domain containing 3)
- ABLIM1 (actin binding LIM protein 1)
- BRWD1 (bromodomain and WD repeat domain containing 1)
- BAIAP2L1 (BAR/IMD domain containing adaptor protein 2 like 1)
- MED13L (mediator complex subunit 13L)
- ELF3 (E74 like ETS transcription factor 3)
- WAC (WW domain containing adaptor with coiled-coil)
- PABPC1 (poly(A) binding protein cytoplasmic 1)
- NUP58 (nucleoporin 58)
- ZMYM2 (zinc finger MYM-type containing 2)
- ANKRD37 (ankyrin repeat domain 37)
- HMGA1 (high mobility group AT-hook 1)
- OGA (O-GlcNAcase)
- TM9SF2 (transmembrane 9 superfamily member 2)
- MT2A (metallothionein 2A)
- PPP2R2A (protein phosphatase 2 regulatory subunit Balpha)
- GPBP1 (GC-rich promoter binding protein 1)
- WSB1 (WD repeat and SOCS box containing 1)
- NCKAP1 (NCK associated protein 1)
- USP9X (ubiquitin specific peptidase 9 X-linked)
- FTL (ferritin light chain)
- ZNF292 (zinc finger protein 292)
- ARL8B (ARF like GTPase 8B)
- KDM6A (lysine demethylase 6A)
- ADGRG7 (adhesion G protein-coupled receptor G7)
- AKAP13 (A-kinase anchoring protein 13)
- USP3 (ubiquitin specific peptidase 3)
- PCBP2 (poly(rC) binding protein 2)
- ESYT2 (extended synaptotagmin 2)
- FAM193A (family with sequence similarity 193 member A)
- TNFAIP8 (TNF alpha induced protein 8)
- FNIP1 (folliculin interacting protein 1)
- ABTB2 (ankyrin repeat and BTB domain containing 2)
- RPS8 (ribosomal protein S8)
- FA2H (fatty acid 2-hydroxylase)
- SREBF2 (sterol regulatory element binding transcription factor 2)

Decreased expression (100):
- ASPH (aspartate beta-hydroxylase)
- TXNRD1 (thioredoxin reductase 1)
- TMSB10 (thymosin beta 10)
- HSP90B1 (heat shock protein 90 beta family member 1)
- HSPA5 (heat shock protein family A (Hsp70) member 5)
- LOC112694756 (uncharaterized LOC112694756)
- CEACAM6 (CEA cell adhesion molecule 6)
- H1-0 (H1.0 linker histone)
- DDX17 (DEAD-box helicase 17)
- THSD4 (thrombospondin type 1 domain containing 4)
- CANX (calnexin)
- AHNAK (AHNAK nucleoprotein)
- GAPDH (glyceraldehyde-3-phosphate dehydrogenase)
- LAMC2 (laminin subunit gamma 2)
- STAT1 (signal transducer and activator of transcription 1)
- SLC7A11 (solute carrier family 7 member 11)
- CAV1 (caveolin 1)
- PHLDB2 (pleckstrin homology like domain family B member 2)
- ACTG1 (actin gamma 1)
- LMO7 (LIM domain 7)
- CYP24A1 (cytochrome P450 family 24 subfamily A member 1)
- MYH9 (myosin heavy chain 9)
- KRT18 (keratin 18)
- KRT7 (keratin 7)
- GOLGB1 (golgin B1)
- GRAMD1B (GRAM domain containing 1B)
- LDHA (lactate dehydrogenase A)
- PLEC (plectin)
- PKM (pyruvate kinase M1/2)
- KDM3A (lysine demethylase 3A)
- SEC61G (SEC61 translocon subunit gamma)
- MYOF (myoferlin)
- DNAJC3 (DnaJ heat shock protein family (Hsp40) member C3)
- TPT1 (tumor protein, translationally-controlled 1)
- IFI6 (interferon alpha inducible protein 6)
- CES1 (carboxylesterase 1)
- NPM1 (nucleophosmin 1)
- EIF4A2 (eukaryotic translation initiation factor 4A2)
- EIF2AK2 (eukaryotic translation initiation factor 2 alpha kinase 2)
- AKAP12 (A-kinase anchoring protein 12)
- LAMB3 (laminin subunit beta 3)
- SMAD3 (SMAD family member 3)
- DDX5 (DEAD-box helicase 5)
- CST3 (cystatin C)
- LANCL2 (LanC like glutathione S-transferase 2)
- RNF213 (ring finger protein 213)
- PGK1 (phosphoglycerate kinase 1)
- EFNA5 (ephrin A5)
- HSP90AB1 (heat shock protein 90 alpha family class B member 1)
- HSP90AA1 (heat shock protein 90 alpha family class A member 1)
- CXCL8 (C-X-C motif chemokine ligand 8)
- LRP1B (LDL receptor related protein 1B)
- HNRNPH1 (heterogeneous nuclear ribonucleoprotein H1)
- SDC4 (syndecan 4)
- APP (amyloid beta precursor protein)
- POTEF (POTE ankyrin domain family member F)
- EIF4G2 (eukaryotic translation initiation factor 4 gamma 2)
- ARF1 (ARF GTPase 1)
- CCND1 (cyclin D1)
- PPP1R15A (protein phosphatase 1 regulatory subunit 15A)
- PDIA3 (protein disulfide isomerase family A member 3)
- BIRC3 (baculoviral IAP repeat containing 3)
- MACF1 (microtubule actin crosslinking factor 1)
- RPL4 (ribosomal protein L4)
- COXFA4L3 (cytochrome c oxidase associated subunit FA4L3)
- RPL35A (ribosomal protein L35a)
- DSPP (dentin sialophosphoprotein)
- ITGB1 (integrin subunit beta 1)
- CLTC (clathrin heavy chain)
- AGAP1 (ArfGAP with GTPase domain, ankyrin repeat and PH domain 1)
- ENO1 (enolase 1)
- BRIP1 (BRCA1 interacting DNA helicase 1)
- SP100 (SP100 nuclear body protein)
- KRT8 (keratin 8)
- YWHAB (tyrosine 3-monooxygenase/tryptophan 5-monooxygenase activation protein beta)
- EEF2 (eukaryotic translation elongation factor 2)
- DOCK1 (dedicator of cytokinesis 1)
- MYL12A (myosin light chain 12A)
- SMYD3 (SET and MYND domain containing 3)
- SLC16A3 (solute carrier family 16 member 3)
- UBC (ubiquitin C)
- RPL3 (ribosomal protein L3)
- ABL2 (ABL proto-oncogene 2, non-receptor tyrosine kinase)
- ZSWIM6 (zinc finger SWIM-type containing 6)
- IMMP2L (inner mitochondrial membrane peptidase subunit 2)
- MAML3 (mastermind like transcriptional coactivator 3)
- CD55 (CD55 molecule (Cromer blood group))
- PJA2 (praja ring finger ubiquitin ligase 2)
- HNRNPA1 (heterogeneous nuclear ribonucleoprotein A1)
- TBC1D22A (TBC1 domain family member 22A)
- CTSL (cathepsin L)
- SOD2 (superoxide dismutase 2)
- MT1X (metallothionein 1X)
- WDR1 (WD repeat domain 1)
- PARP14 (poly(ADP-ribose) polymerase family member 14)
- MCL1 (MCL1 apoptosis regulator, BCL2 family member)
- GM2A (ganglioside GM2 activator)
- RPS2 (ribosomal protein S2)
- HNRNPA2B1 (heterogeneous nuclear ribonucleoprotein A2/B1)
- IFI44 (interferon induced protein 44)

Gene set: Captopril_NCI-H1573
Captopril perturbation in NCI-H1573 cell line (Tahoe Therapeutics)
